# CPC009 MCF7 6H-BRD-K73315009-10.0

Organism: Homo sapiens
Source: Enrichr library LINCS L1000 Chem Pert
Set type: genes differentially expressed after treatment with a drug or compound
Resource: https://clue.io/

Up-regulated or higher (43):
ABCB6, ADCY2, ADCY9, AGL, ATF7IP, ATP2A3, ATP8B2, BBS4, BCL2, BTBD3, C6orf62, CADM4, CCDC81, CCNH, CDC23, CEP135, CEP76, CROCC, DET1, DYNC1LI2, FAM149B1, FANCE, FZD1, GAS8-AS1, GLRA2,
HNRNPH2, ITFG1, KAT7, KHDRBS3, KIF22, KLK13, LIMCH1, MRPL24, PLCE1, PNOC, PRPF18, PRY, RAB3GAP2, RETREG2, SEC63, TNK2, UTP25, ZNF10

Down-regulated or lower (25):
- POLR2K (RNA polymerase II, I and III subunit K)
- DHX38 (DEAH-box helicase 38)
- CERS4 (ceramide synthase 4)
- CBFA2T2 (CBFA2/RUNX1 partner transcriptional co-repressor 2)
- IQGAP1 (IQ motif containing GTPase activating protein 1)
- SPATA6 (spermatogenesis associated 6)
- DLX5 (distal-less homeobox 5)
- SMG7-AS1 (SMG7 antisense RNA 1)
- NRG1 (neuregulin 1)
- FOXG1 (forkhead box G1)
- EML3 (EMAP like 3)
- KAZALD1 (Kazal type serine peptidase inhibitor domain 1)
- CENPC (centromere protein C)
- ESYT1 (extended synaptotagmin 1)
- IL22RA1 (interleukin 22 receptor subunit alpha 1)
- AKR1C1 (aldo-keto reductase family 1 member C1)
- INF2 (inverted formin 2)
- CIB2 (calcium and integrin binding family member 2)
- WDR26 (WD repeat domain 26)
- ATP6V1E1 (ATPase H+ transporting V1 subunit E1)
- GMNN (geminin DNA replication inhibitor)
- CALY (calcyon neuron specific vesicular protein)
- APEH (acylaminoacyl-peptide hydrolase)
- PMAIP1 (phorbol-12-myristate-13-acetate-induced protein 1)
- BBS7 (Bardet-Biedl syndrome 7)
